Atropine
Homo sapiens, Enrichr library LINCS L1000 Chem Pert Consensus Sigs

Set type: genes differentially expressed after treatment with a drug or compound
Resource: https://maayanlab.cloud/sigcom-lincs/#/Download

Up-regulated or higher (246):
LYZ, SLC75A1, MUC2, ELK3, CLC, DFFA, DNAAF2, SET, ADD3, VAPB, STC1, SAMD4A, BEX4, PCDH8, TCF7L2, DUSP7, SLC4A4, ZNF91, TXNDC9, DAP, SUV39H1, GNG11, TYRP1, MPDZ, ANOS1,
CTSW, TRAPPC4, CCNB2, JPT1, TPSAB1, SLC35F2, DKK1, SEMA3F, TMEM158, REG1B, PTPRD, MRPS16, EMX2, PRKAG2, F2R, BTG3, ZKSCAN1, TGFBI, F3, YWHAH, FAT4, PDE4D, TSPAN13, CDA, SEMA3A,
RPS26, TRIP13, TBCC, RCN2, SMYD2, RAI14, NKG7, BCAR3, ZG16, S100A2, CCP110, TSPAN12, PRDX2, PGBD5, FEZ1, PDGFD, CD1E, THBS1, PGAM1, TBL1XR1, RGS5, CD8A, STK17A, NFKBIB, ELN,
GNLY, REG1A, GALNT14, ISG15, GNAS, OAS1, COL4A5, SPOCK1, FIS1, SMARCA4, POLG2, ADGRF5, SCGB1A1, SNX7, MS4A12, S100A8, LAMB1, LIMCH1, SCG2, DKK4, SPRR3, ERG, KDM5D, TSC22D2, CITED2,
DHRS9, ZIC1, GZMH, CPVL, ZNF160, MXRA7, TSPAN4, SEMA6A, AVPI1, CTBP2, TXNIP, PGF, IFI6, JADE2, GNAI1, ZNF587, SKP2, CDCA4, NAT1, CD200, CEP57, HMG20B, NCK1, MAFB, SMAD1,
MFSD12, LITAF, FGL2, NDUFB6, P3H2, ENOPH1, ADA2, CCL17, ID3, PDE2A, SPON1, PIGG, GCG, ITM2A, COQ2, PDE10A, TPSB2, SPINK4, FBN2, ATP8B1, EIF1AY, PON2, UBE2G2, MME, EDN3,
FOXJ3, ARHGAP29, KIF3B, MICAL2, LRP4, SEL1L3, CLCA1, CCL5, IL7R, GPATCH8, PEG10, BST2, ID1, RUNX3, ABHD6, PTGS2, LPCAT1, BASP1, CX3CR1, MARCKS, KLRF1, AKR1B1, AQP3, ZNF544, TPH1,
HERC6, MALT1, LMO2, ZSCAN18, CEBPA, CEMIP2, SEMA3B, NPY1R, PLK2, PDE9A, PARP2, PDZK1, MAGEA3, WIF1, CRK, GMDS, FKBP11, DOCK4, AKIRIN1, IFI44L, CASP1, RFC2, TRIO, FGFR3, PMEPA1,
PPDPF, PRR7, CAVIN3, GZMA, NFIB, COMP, FRZB, TMT1A, ADGRA3, IFI44, TJP1, IFIT1, PITPNC1, TLE2, ADGRG2, NELL2, SATB2, FST, DLGAP5, MDFIC, ZNF264, ZNF586, TNFRSF21, CNN3, CUX1,
SLC6A15, PLEKHA5, UBE2E3, PKD2, PSAP, MX1, XPNPEP1, CPE, HSPA8, PCDH17, VCAN, TOMM22, TFPI2, ISG20L2, KLHDC2, DDX10, CSNK1G2, NXN, LARS2, GNA11, PLAU

Down-regulated or lower (247):
FLG, PVALB, SERINC5, AZGP1, S100A7, PHYH, CD69, TMSB15A, TBCB, SLC67A1, GEM, HOXC6, DIO1, PLEKHB1, GOLGA8H, MTUS1, VTN, CDC25B, F5, RBP1, FGG, ABI1, DEPP1, RAB27A, KLK10,
ME1, PCNA, NAV2, LGMN, WEE1, PTGIS, RNH1, VPS28, AGTR1, VLDLR, HP, ANG, FGA, PLAAT3, SCD, IL6ST, SQLE, SH3YL1, APOA2, PHKA1, HS2ST1, COL1A2, KIT, SRPX, ANXA4,
C1S, FGB, NTRK2, GALNT7, ITIH2, ACSM3, GBE1, FZD7, C1R, CHI3L2, DEPTOR, NOL3, DNAJB6, FN1, WT1, FAR2, HSPA2, GPSM3, WASHC4, RUBCNL, DPYSL3, IGFBP1, AMPD3, RBM34, UGDH,
OXTR, ARMCX3, RNF130, TPD52L1, FGF9, SLC39A8, NSMAF, SFRP4, STAR, ZFP36, GATM, AK4, HSBP1, PBX3, PIP, FMO3, MYRF, OXR1, BAALC, FXYD3, LGALS8, CXCL10, FMO5, CYP4F3, DSC3,
EFHD1, CEACAM1, RAD23B, IARS2, COL1A1, DCN, TF, SH3BGRL, PLAAT4, LRRC31, ANO1, CYP1B1, SOX9, PPFIA1, DSP, HABP2, APOH, RBP4, VTCN1, GRB14, KRT14, RGS4, SLC2A3, AHSG, HSPA6,
KBTBD2, LTF, ATF3, MARCKSL1, SLC2A10, SERPINA3, SCD5, ELF5, ABAT, BBOX1, IGFBP6, PCTP, CRISP3, ANXA10, SDCBP, PTHLH, SCGB2A2, HSPA9, TDO2, LSM5, TMX4, HADHB, MATN2, CFB, ALDH2,
SLC5A6, SAP18, MLPH, ANXA1, CLEC5A, SYNM, DDIT4, SYNJ2, CP, CTSK, EML3, C5, SQSTM1, FADD, ORM1, NRCAM, AGT, NRIP3, JUND, THBS2, EPCAM, CD163, HSDL2, APMAP, ALDH1A1,
CYBA, PDGFRA, MMP7, SELENBP1, ENC1, DNM1, DLK1, LAPTM4B, RAB1B, NEFM, PROM1, ZFAND6, ADM, IGFBP2, MUC1, GSAP, CFI, SMC1A, NQO1, LEPR, ENPP4, LHFPL2, CLEC2B, ARG1, ZDHHC11,
CKS2, ACSL1, QPRT, BRD2, GPC3, ALDH3A1, SYBU, HLA-DQA1, TFF2, GLDC, TM4SF4, SERPINH1, TRAPPC6A, PTX3, KRT19, EMP1, SAMSN1, CYP2E1, PRSS12, SLC27A2, GCH1, RESF1, RAB40B, COL6A1, RRAGD,
NEBL, GABRP, OAT, CHI3L1, MAOB, WSB1, YME1L1, SDC2, ENO1, C2CD5, LY96, APOD, COL6A3, TLE4, MGAM, LAMTOR3, PLP2, MTMR11, GPNMB, ALB, HOXB2, AADAC
